Gene set: dichlorvos
Species: Homo sapiens
Database: Harmonizome dataset LINCS L1000 CMAP Chemical Perturbation Consensus Signatures
Description: An alkenyl phosphate that is the 2,2-dichloroethenyl ester of dimethyl phosphate. (Chemical Entities of Biological Interest Ontology, CHEBI_34690)
Set type: small molecule perturbation
Association: gene-small molecule associations by differential expression of gene following small molecule perturbation
Measurement: gene expression by L1000 assay

Increased expression (2):
- RPS4Y1 (ribosomal protein S4 Y-linked 1)
- ADO (2-aminoethanethiol dioxygenase)

Decreased expression (7):
- IGHMBP2 (immunoglobulin mu DNA binding protein 2)
- PAK1 (p21 (RAC1) activated kinase 1)
- HSPA8 (heat shock protein family A (Hsp70) member 8)
- XIC (X chromosome inactivation center)
- COPS7A (COP9 signalosome subunit 7A)
- MAMLD1 (mastermind like domain containing 1)
- CPNE7 (copine 7)
